Set: CPD001 MCF7 6H-isotretinoin-10.0
Species: Homo sapiens
Database: Enrichr library LINCS L1000 Chem Pert
Set type: genes differentially expressed after treatment with a drug or compound
Resource: https://clue.io/

Up-regulated or higher (11):
- AP1M2 (adaptor related protein complex 1 subunit mu 2)
- CCL5 (C-C motif chemokine ligand 5)
- CEP135 (centrosomal protein 135)
- FDFT1 (farnesyl-diphosphate farnesyltransferase 1)
- PROS1 (protein S)
- PTK2B (protein tyrosine kinase 2 beta)
- RAC2 (Rac family small GTPase 2)
- SMNDC1 (survival motor neuron domain containing 1)
- TP53BP1 (tumor protein p53 binding protein 1)
- TRIM13 (tripartite motif containing 13)
- USP14 (ubiquitin specific peptidase 14)

Down-regulated or lower (2):
COL4A3 FOXM1
